# Sodium Arsenite-10 mg/kg in Saline-Rat-Liver-3d

Organism: Rattus norvegicus
Source: Enrichr library DrugMatrix
Set type: genes differentially expressed in rat or human cells and tissues after a compound
Resource: https://ntp.niehs.nih.gov/drugmatrix/

Up-regulated or higher (302):
Abat, Abcc6, Abtb1, Acaa1b, Acad8, Acadl, Acads, Acadvl, Acox2, Acsl1, Acy1, Adh4, Adipor2, Akr1c3, Akr1d1, Akr7a3, Alb, Aldh3a2, Amacr, Ankrd46, Apoa5, Apoc1, Apoe, Araf, Arap1,
Arf5, Arhgef19, Asgr2, Tat, Atp5f1a, Atp5f1d, Atp5mc1, Atp5mc2, Atp5mc3, Atp5po, Bckdhb, Bkgd, Bri3, Bsg, C5h1orf50, C8b, C9, Ca2, Ca5a, Cd74, Churc1, Cideb, Cldn3, Cln8, Clu,
Cmbl, Col18a1, Copb2, Cope, Cops4, Cops9, Copz1, Copz2, Coq10a, Cox18, Cox7a2l, Cox7b, Cpb2, Cpn1, Cpt1a, Cstb, Ctsh, Cyp1a2, Cyp2a2, Cyp2e1, Cyp2f4, Cyp3a18, Cyp4f6, Cyp7a1, Cyp8b1,
Dclre1a, Dctpp1, Dcxr, Decr1, Desi2, Dgat2, Dhrs1, Dhrs3, Dio1, Dnajc3, Dnpep, Dpys, Dram2, Dynll2, Echdc2, Eci3, Eef1b2, Eef2, Eif4e2, Enpp2, Ephx1, Fabp7, Fads1, Fads2, Fam111a,
Fbxw5, Fhit, Fkbp11, Fmo5, Fn3k, Fos, Foxa2, Ftcd, Fth1, Furin, G6pc1, Gadd45a, Galnt11, Gamt, Gc, Gclm, Gda, Gmppa, Grhpr, Grn, Grpel1, Gsr, Gstt1, Gstt3, Gtf2h5,
Gucy1b2, Gys2, Haao, Hadhb, Hand1, Hao2, Hcfc1r1, Hexa, Hoga1, Hprt1, Hrk, Hsd17b2, Iah1, Ip6k1, Jade1, Kcna2, Kdelr1, Khk, Klf15, Pnp, Klkb1, Kmt2b, Lactb2, Lamp1, Ldhal1,
Ldhd, Lias, Lig1, LOC120101643, Lrp1, Lrpap1, Ltbp4, Med25, Mgat4b, Mgmt, Mien1, Mif, Mocs1, Mpc1, Mpp1, Mpst, Mrpl11, Mrpl30, Mrpl53, Mrpl9, Mrps16, Msmo1, Mst1, Mtarc2, Mtch2,
Mvd, Mvk, Myh9, Naxd, Ndufa3, Ndufb10, Ndufb5, Ndufb8, Ndufs7, Nedd4, Nit2, Nme2, Nme3, Nsdhl, Oaf, Oplah, P2ry2, P4hb, Pacsin3, Pbld1, Pcca, Pccb, Pck1, Pebp1, Pemt,
Perp, Pfdn1, Pgls, Pigr, Pitpnb, Pld2, Plin3, Plpp3, Pmpca, Polr2i, Prodh2, Prpsap2, Psma4, Psmb3, Psmb7, Psmd2, Ptgr1, Ptpn21, Pxylp1, Rarres2, Rbis, Rbks, Rdh16, Reep6, Retsat,
RGD1565157, Rmp24, Rnase4, Rnaset2, Rpl10, Rpl10a, Rpl12, Rpl23, Rps10, Rps11, Rps15, Rps19, Rps20, Rps6, RT1-Da, S100a16, Samm50, Scarb1, Scp2, Sdf2l1, Selenbp1, Selenow, Serf2, Serpina10, Serpina11,
Serpina3c, Serpina3m, Serping1, Slc10a1, Slc19a2, Slc22a18, Slc25a10, Slc25a25, Slc27a2, Slc2a5, Slc37a4, Slc38a3, Slc39a4, Slc6a12, Slco2b1, Smco4, Smpd1, Snrnp25, Sparc, Sparcl1, St3gal6, Stac3, Stap2, Stard10, Stat2,
Stbd1, Stmn1, Stt3b, Suclg1, Sulf2, Taldo1, Tbca, Tcea3, Tcp1, Thnsl2, Timm13, Tln1, Tmem14c, Tmem176a, Tmem218, Tmem223, Tram1, Trap1, Tst, Ugp2, UGT1A6, Upb1, Urod, Washc3, Wfdc2,
Xylb, Zp3

Down-regulated or lower (298):
A2m, Abcb11, Acadm, Acsl4, Adh1c, Adi1, Adora3, Auh, Ahcy, Aif1, Aifm1, Akr1c14, Aldh6a1, Ammecr1l, Ang, Ankrd13c, Apcs, Apoa1, Apoa2, Arf4, As3mt, Asgr1, Atp1b1, Atp5f1c, Atp6ap2,
Avpr1a, Baat, Banf1, Bcas2, Bmal1, Btf3, Bzw1, C17h6orf62-ps1, C1qa, C3, C4bpa, C4bpb, C9h2orf69, Ca3, Calm2, Capn15, Cbs, Ccdc47, Ccdc80, Cd14, Cd302, Cdc42, Cdh1, Cdo1, Cept1,
Ces1c, Cfi, Chchd3, Chka, Chpt1, Chst10, Cisd1, Cisd3, Clec4f, Clp1, Clpx, Cltc, Clybl, Comt, Cox5a, Cp, Cs, Cth, Ctsc, Ctsl, Cxcl12, Cyb5a, Cycs, Cyp2c11, Cyp2c22,
Cyp2c6, Cyp3a23-3a1, Dapk1, Dlc1, Dmgdh, Dnaja2, Dstn, Dusp2, Eif5, Enpep, Ephx2, Esd, Etf1, Faap24, Fabp1, Fbh1, Fcna, Fetub, Fgb, Fmo3, Foxa3, G0s2, G3bp2, Gars1, Gbe1,
Gck, Gckr, Gdi2, Gjb1, Gldc, Glod5, Gsta2, Gstm1, Gsta3, Gstp1, Hadh, HIST1H4B, Hmga2, Hmgb1, Hnrnpk, Hp, HSD3B, Hspa5, Hspa8, Hspe1, Icam1, Immt, Inhbe, Insig2, Itih3, Itpa,
Kcnj5, Kdelr2, Khdc4, Kmo, Kynu, Ldha, Lipc, LOC120102456, LOC685548, Lypla1, Lypla2, Mag, Mal2, Man1a1, Maob, Marchf6, Mat1a, Mdh2, Mgat3, Mgst1, Mmp2, Mrfap1, Mrpl15, Mrpl32, Mrpl41,
Mrps25, Mrps5, Mrps7, Msrb1, Mtarc1, Nap1l4, Ndfip1, Ndufa5, Nipsnap1, Nlgn2, Npm1, Nptxr, Nqo1, Nrbp2, Nrep, Nsun2, Nudt4, Oas1k, Osgin1, Pah, Papss1, Paxx, Pcbp1, Pdcd2, Pdia3,
Pdia5, Pecr, Pet100, Pfdn2, Pfkfb1, Pgam1, Pgap6, Phb2, Plau, Plg, Pnrc1, Pon1, Pon2, Popdc2, Ppa1, Ppp1cb, Ppp1r3c, Ppp4r3a, Prdx1, Prdx2, Prdx4, Prodh1, Psma2, Psma6, Psmb4,
Psmc5, Psmd11, Ptpn11, Pts, Pttg1ip, Pxmp4, Rab29, Rab5if, Rapgef4, Rbm39, Rbp1, RGD1561181, RGD1564906, Rheb, Rida, Rnf8, Rpl18, Rpl29, Rpl39, Rpl6, Rps17, Rps3a, Rps8, Rpsa, Rraga,
Sar1b, Sars1, Sc5d, Scn4a, Sec11a, Selenop, Sephs2, Serp1, Serpina3n, Serpind1, Serpini2, Sert1, Shfl, Shmt2, Sigmar1, Slc16a1, Slc25a3, Slc6a13, Smad5, Smim14, Snx5, Sod1, Spp2, Stat3, Sub1,
Sult1a1, SULT1C1, Sult1e1, Sult2a1, Sumo3, Sypl1, Tacr1, Tcp11l2, Tfam, Tfrc, Tgoln2, Timm10, Timm23, Tle5, Tm4sf4, Tmed2, Tmed9, Tmem135, Tmem150a, Tmem205, Tmem256, Tmem50a, Tnf, Tnfsf12, Tollip,
Tpt1, Trnt1, Tspan12, Tspan31, Tubb4b, Txnip, Ube2j2, Ubl3, Ugdh, Uqcrc2, Uqcrh, Use1, Vdac2, Vdac3, Vegfa, Vmp1, Vps51, Vtn, Ybx3, Zc3h15-ps3, Zfand6, Zfp36l1
